# BRD-K78373679_-666_A375_6.0_h_10.0_um

Organism: Homo sapiens
Source: Harmonizome dataset LINCS L1000 CMAP Signatures of Differentially Expressed Genes for Small Molecules
Set type: small molecule perturbation
Association: gene-small molecule associations by differential expression of gene following small molecule perturbation
Measurement: gene expression by L1000 assay

Increased expression (45):
- CD9 (CD9 molecule)
- UCHL1 (ubiquitin C-terminal hydrolase L1)
- DDC (dopa decarboxylase)
- H1-2 (H1.2 linker histone, cluster member)
- MT1M (metallothionein 1M)
- HERPUD1 (homocysteine inducible ER protein with ubiquitin like domain 1)
- MAOA (monoamine oxidase A)
- SLC11A2 (solute carrier family 11 member 2)
- SERPINF1 (serpin family F member 1)
- SCG2 (secretogranin II)
- RAMP1 (receptor activity modifying protein 1)
- EPHX1 (epoxide hydrolase 1)
- MAN1A1 (mannosidase alpha class 1A member 1)
- MT1E (metallothionein 1E)
- EMP1 (epithelial membrane protein 1)
- TXNIP (thioredoxin interacting protein)
- CST3 (cystatin C)
- PCK2 (phosphoenolpyruvate carboxykinase 2, mitochondrial)
- PRUNE2 (prune homolog 2 with BCH domain)
- ATF4 (activating transcription factor 4)
- NRGN (neurogranin)
- GLUL (glutamate-ammonia ligase)
- AARS1 (alanyl-tRNA synthetase 1)
- XBP1 (X-box binding protein 1)
- MYC (MYC proto-oncogene, bHLH transcription factor)
- H2BC12 (H2B clustered histone 12)
- ABCB1 (ATP binding cassette subfamily B member 1)
- 1060P11.3
- NIBAN1 (niban apoptosis regulator 1)
- GCH1 (GTP cyclohydrolase 1)
- P2RX4 (purinergic receptor P2X 4)
- STC2 (stanniocalcin 2)
- CHAC1 (ChaC glutathione specific gamma-glutamylcyclotransferase 1)
- HMOX1 (heme oxygenase 1)
- CD163 (CD163 molecule)
- PHGDH (phosphoglycerate dehydrogenase)
- CLIC4 (CLIC family member 4)
- ASNS (asparagine synthetase (glutamine-hydrolyzing))
- CBS (cystathionine beta-synthase)
- KCNJ2 (potassium inwardly rectifying channel subfamily J member 2)
- DDIT4 (DNA damage inducible transcript 4)
- DDIT3 (DNA damage inducible transcript 3)
- MT1F (metallothionein 1F)
- TSC22D3 (TSC22 domain family member 3)
- APBB2 (amyloid beta precursor protein binding family B member 2)

Decreased expression (31):
ACP5 ALDH1A3 BASP1 BLNK BTK CD24 CEMIP2 CYP1B1 FLRT3 FZD7 IER3 IGFBP3 KRT18 MGLL NRIP1 PDHX PHACTR2 RPS11 RPS6KA1 SERPINE2 SLC26A2 SLC39A8 STK17A STOM TFPI2
TIPARP TM4SF1 TPM1 TRIP6 UTP14A WWTR1
